Organism: Homo sapiens
Source: Enrichr library LINCS L1000 Chem Pert
Set type: genes differentially expressed after treatment with a drug or compound
Resource: https://clue.io/

Up-regulated or higher (188):
AASS, ACAN, ACAP1, ADAM23, ADCYAP1, ADGRA3, AKIRIN2-AS1, ALAD, AMDHD2, ANGPTL2, ANKRD10, ANXA4, APOO, ARHGAP28, ASIC2, ATP10B, ATP1B2, ATXN10, BAHCC1, BAP1, BCKDK, BCL10, BCL7C, BDH2, BIN1,
BTD, C1QA, C1QB, CACNA1C, CACNA1D, CALD1, CALM3, CALU, CASP10, CCDC6, CCL25, CCNC, CCND2, CD44, CDC5L, CDH15, CDK13, CDKN2A, CDKN2D, CELP, CENPF, CEP104, CETN1, CFH, CHML,
CLDN7, CLEC10A, CNTLN, COL6A1, COX7C, CPLX2, CSF3R, CSTF2T, CTBP1, CTNNA2, CUL9, CWH43, CXCL10, CXCL13, CYP46A1, CYP51A1, DCN, DDX28, DKK3, DMTF1, DNAAF2, DPM2, DSTN, DYRK2, DYSF,
E2F3, ECH1, ECI2, EDEM3, EGF, EGFR, EI24, ELF5, EPS8L1, ERBIN, EVL, F8, FAAP100, FAM234B, FBXW10B, FGF5, FGF6, FLJ42627, FOXF1, FRY, GABRA3, GCFC2, GFAP, GGT5, GLUL,
GNAS, GPR107, GRK3, GTSE1, H2BC10, H2BC4, H3-3B, HAX1, HBB, HCG4B, HEATR1, HFE, HGD, HIGD1B, HIGD2A, HIVEP3, HNF4A, HNF4G, HOXD1, HTATSF1, INKA2, ITCH, ITGB1, ITGB4, ITGB5,
IVNS1ABP, JUN, KANSL2, L1CAM, LDB3, LIMCH1, LMCD1, LMF2, MAGEB2, MATR3, MMP11, MPIG6B, NABP1, NOP14-AS1, NPR2, NRXN3, NTRK2, NUP93, NUSAP1, OR2B2, OXSR1, PARP8, PGRMC1, PLEKHH3, PLPBP,
PNP, POLE2, POU5F1P4, PPARD, PPP2R5B, PPP2R5C, PSMA2, PTGES, PTPRC, PWP1, RAB11A, RAD50, REG1CP, RGL2, RNF19B, ROBO3, RPL23AP32, RTCB, SERPINB2, SH3BP5, SPR, SSBP2, STUM, SUB1, TAF1A,
TANC2, TBC1D1, TKFC, TLCD3A, TNPO2, TRAM2, UTP14A, VWA7, WASHC5, XPNPEP1, ZNF16, ZNF273, ZWINT

Down-regulated or lower (229):
AARS1, AASDHPPT, ABHD2, ABI1, ACHE, ACTL7A, ADAM20, ADAMTS6, AFM, AGER, AKAP13, AKR1C1, AKR1D1, ALDH3B1, ALG12, ALMS1, ALPK3, AMD1, AMH, ANK1, ANXA2P3, APRT, ARAP2, ARHGAP22, ARHGAP35,
ARL6IP4, ARMH3, ARNT2, ASMT, ASRGL1, ASTN1, ATP2A3, ATP5PD, ATP6V0E1, ATP6V1D, ATP7A, ATXN7L1, B3GALT1, BCL6, BCLAF1, BIRC3, BLNK, BLOC1S1, BLVRA, BMAL1, BMP8B, BNC2, BNIP3L, C2CD5, C6,
CACNB2, CALCRL, CALM3, CASP10, CBLL1, CCN1, CCR4, CCT5, CD4, CD44, CD7, CD80, CD93, CDC6, CDH6, CDK8, CDK9, CDKL3, CDY1, CEBPA, CENPC, CEP135, CETN3, CHAD, CHD3,
CLASP2, CLCN3, CLDN18, CLPP, CLUL1, COL19A1, COPB2, COX8A, CPA4, CPOX, CRY1, CRYBB1, CSTF1, CTNNA1, CTSD, CYB5B, CYP2W1, DBP, DDR1, DDX6, DNAI1, DNAJB2, DOCK9, DPH5, DST,
ECD, EFCAB14, EFNA4, EIF1, EIF3H, ELAVL1, EML3, ENTPD2, ERC2-IT1, ERLIN2, ESYT1, ETAA1, ETFB, EVA1B, EXOSC1, FAM135A, FAM76A, FANCA, FASTKD2, FAU, FBXO11, FBXO2, FCGR2C, FERMT2, FHL1,
FLJ11292, FN1, FOXG1, FOXJ1, FPR1, FRMPD1, FXR2, FZR1, GABBR2, GABPB1-IT1, GABRP, GALR3, GAPDH, GCH1, GH1, GNPAT, GOSR2, GPR161, GRB14, GRID2, GRIN1, GRN, GSDMD, GZMK, H2BC8,
HAND2, HBQ1, HESX1, HFE, HNRNPH2, HNRNPL, HOXD10, HPN, HS3ST3A1, HSPA1A, ICAM3, IFT122, IHH, IL6, IL6ST, IPO13, ITSN2, JMJD7, JUN, KCND3, LHX1, LPGAT1, LRP10, LRRC41, MAP4K4,
MEST, METTL4, MNAT1, MOG, MSH6, MYDGF, NOC2L, NPEPL1, NPY4R, NR4A3, NRAS, NRIP1, OXSM, P2RY13, PAICS, PAK6, PECR, PIGB, PIK3C2B, PMM2, PMS2P1, POP4, PRDX3, PROS1, PSMB10,
RAB4A, RERGL, RPAP1, RPS6, RPS6KA1, RRP8, SHB, SKIC2, SKIC8, SLF2, SMNDC1, STXBP2, TAC1, TAT, TDP2, TIMCC, TMEM242, TPD52L2, TRAPPC6A, TRIB1, TRIM2, TSLIG2, UFM1, UTP25, VIPAS39,
WNT6, ZNF79, ZNHIT2, ZNHIT6

Gene set: CPC017 MCF7 24H-cinobufagin-10.0
